# CPC012 ASC 24H-BRD-K74761218-10.0

Organism: Homo sapiens
Source: Enrichr library LINCS L1000 Chem Pert
Set type: genes differentially expressed after treatment with a drug or compound
Resource: https://clue.io/

Up-regulated or higher (12):
- ARID4B (AT-rich interaction domain 4B)
- CALHM2 (calcium homeostasis modulator family member 2)
- CALM1 (calmodulin 1)
- DTNA (dystrobrevin alpha)
- GABBR1 (gamma-aminobutyric acid type B receptor subunit 1)
- HAVCR1 (hepatitis A virus cellular receptor 1)
- MDN1 (midasin AAA ATPase 1)
- NPRL3 (NPR3 like, GATOR1 complex subunit)
- NR4A2 (nuclear receptor subfamily 4 group A member 2)
- PRDM4 (PR/SET domain 4)
- PTMA (prothymosin alpha)
- SOS2 (SOS Ras/Rho guanine nucleotide exchange factor 2)

Down-regulated or lower (33):
RAI14 SPP1 IGF2R RADX AMIGO2 LYRM1 C2CD2 TMEM258 NALF2 IGFBP2 IGFBP1 HSBP1 FOXD2 PAK4 DSG2 CIAPIN1 CBFA2T2 IGFALS ADAM28 DLEC1 CLTA CBX8 DHRS7 BAD HLA-DQB1
MYL9 NOTCH1 CPNE1 ALDH18A1 RPS6 ADAMTS7 PDIA6 CCDC7
